# GSK-LSD1

Organism: Homo sapiens
Source: Enrichr library Proteomics Drug Atlas 2023
Set type: proteins whose abundance changes after treatment with a compound
Resource: https://www.nature.com/articles/s41587-022-01539-0

Up-regulated or higher (147):
- N4BP3 (NEDD4 binding protein 3)
- PLAAT3 (phospholipase A and acyltransferase 3)
- HID1 (HID1 domain containing)
- FEZ2 (fasciculation and elongation protein zeta 2)
- ATP7A (ATPase copper transporting alpha)
- TTLL4 (tubulin tyrosine ligase like 4)
- CPNE5 (copine 5)
- HDDC3 (HD domain containing 3)
- BSPRY (B-box and SPRY domain containing)
- RXRG (retinoid X receptor gamma)
- PPP2R3C (protein phosphatase 2 regulatory subunit B''gamma)
- CLOCK (clock circadian regulator)
- DTX3L (deltex E3 ubiquitin ligase 3L)
- BMP4 (bone morphogenetic protein 4)
- KLHL8 (kelch like family member 8)
- SIAE (sialic acid acetylesterase)
- MSMO1 (methylsterol monooxygenase 1)
- CPEB2 (cytoplasmic polyadenylation element binding protein 2)
- TPGS2 (tubulin polyglutamylase complex subunit 2)
- UBE2E2 (ubiquitin conjugating enzyme E2 E2)
- MICB (MHC class I polypeptide-related sequence B)
- TENT4A (terminal nucleotidyltransferase 4A)
- NCOA1 (nuclear receptor coactivator 1)
- CST6 (cystatin E/M)
- F2RL1 (F2R like trypsin receptor 1)
- MKX (mohawk homeobox)
- SIRT2 (sirtuin 2)
- GLDC (glycine decarboxylase)
- UNC13D (unc-13 homolog D)
- HAS3 (hyaluronan synthase 3)
- LSM10 (LSM10, U7 small nuclear RNA associated)
- CCDC77 (coiled-coil domain containing 77)
- POLR2I (RNA polymerase II subunit I)
- AGTPBP1 (ATP/GTP binding carboxypeptidase 1)
- PJA2 (praja ring finger ubiquitin ligase 2)
- GAS2L1 (growth arrest specific 2 like 1)
- DXO (decapping exoribonuclease)
- CDK14 (cyclin dependent kinase 14)
- IKBIP (IKBKB interacting protein)
- PLCD1 (phospholipase C delta 1)
- CAMTA2 (calmodulin binding transcription activator 2)
- TLL2 (tolloid like 2)
- ABCD1 (ATP binding cassette subfamily D member 1)
- RNF166 (ring finger protein 166)
- SLC27A2 (solute carrier family 27 member 2)
- SVIP (small VCP interacting protein)
- PPIE (peptidylprolyl isomerase E)
- CLDN3 (claudin 3)
- MIF4GD (MIF4G domain containing)
- PLEKHN1 (pleckstrin homology domain containing N1)
- CD63 (CD63 molecule)
- PLEC (plectin)
- OGFRL1 (opioid growth factor receptor like 1)
- CTNND2 (catenin delta 2)
- PCGF3 (polycomb group ring finger 3)
- SAMD12 (sterile alpha motif domain containing 12)
- FOXP1 (forkhead box P1)
- IQGAP2 (IQ motif containing GTPase activating protein 2)
- NDRG2 (NDRG family member 2)
- TNFRSF1A (TNF receptor superfamily member 1A)
- PDIK1L (PDLIM1 interacting kinase 1 like)
- MIDN (midnolin)
- RAB3IP (RAB3A interacting protein)
- PIGU (phosphatidylinositol glycan anchor biosynthesis class U)
- SLC1A3 (solute carrier family 1 member 3)
- MROH6 (maestro heat like repeat family member 6)
- TM7SF3 (transmembrane 7 superfamily member 3)
- NFATC2 (nuclear factor of activated T cells 2)
- ENO2 (enolase 2)
- AOC1 (amine oxidase copper containing 1)
- DPYSL2 (dihydropyrimidinase like 2)
- TM2D3 (TM2 domain containing 3)
- JPT1 (Jupiter microtubule associated homolog 1)
- SCNN1A (sodium channel epithelial 1 subunit alpha)
- CCDC57 (coiled-coil domain containing 57)
- NBR1 (NBR1 autophagy cargo receptor)
- ANKRD13D (ankyrin repeat domain 13D)
- PTTG1IP (PTTG1 interacting protein)
- SNTB1 (syntrophin beta 1)
- SORT1 (sortilin 1)
- TEC (tec protein tyrosine kinase)
- DUOX1 (dual oxidase 1)
- HFE (homeostatic iron regulator)
- CENPI (centromere protein I)
- ANKRD2 (ankyrin repeat domain 2)
- APOB (apolipoprotein B)
- HYAL2 (hyaluronidase 2)
- PLPP2 (phospholipid phosphatase 2)
- MAPK14 (mitogen-activated protein kinase 14)
- SON (SON DNA and RNA binding protein)
- ECT2 (epithelial cell transforming 2)
- TM7SF2 (transmembrane 7 superfamily member 2)
- MAPK7 (mitogen-activated protein kinase 7)
- ASRGL1 (asparaginase and isoaspartyl peptidase 1)
- SYDE1 (synapse defective Rho GTPase activating protein 1)
- CLGN (calmegin)
- PLCL2 (phospholipase C like 2)
- NPHP3 (nephrocystin 3)
- SLC35B1 (solute carrier family 35 member B1)
- C7 (complement C7)
- PLEKHG3 (pleckstrin homology and RhoGEF domain containing G3)
- FGF2 (fibroblast growth factor 2)
- SOX4 (SRY-box transcription factor 4)
- ZNF226 (zinc finger protein 226)
- SLC11A2 (solute carrier family 11 member 2)
- PDZD11 (PDZ domain containing 11)
- GSE1 (Gse1 coiled-coil protein)
- INVS (inversin)
- CADPS (calcium dependent secretion activator)
- PPP2CA (protein phosphatase 2 catalytic subunit alpha)
- PKD2 (polycystin 2, transient receptor potential cation channel)
- IFITM3 (interferon induced transmembrane protein 3)
- TMEM102 (transmembrane protein 102)
- RAD52 (RAD52 DNA repair protein)
- VIM (vimentin)
- USP46 (ubiquitin specific peptidase 46)
- ANKRD24 (ankyrin repeat domain 24)
- PPP1R14C (protein phosphatase 1 regulatory inhibitor subunit 14C)
- UBE2J2 (ubiquitin conjugating enzyme E2 J2)
- RMND5B (required for meiotic nuclear division 5 homolog B)
- ARFGEF3 (ARFGEF family member 3)
- MKRN3 (makorin ring finger protein 3)
- SAMD8 (sterile alpha motif domain containing 8)
- SCAPER (S-phase cyclin A associated protein in the ER)
- ZFPM1 (zinc finger protein, FOG family member 1)
- DOP1B (DOP1 leucine zipper like protein B)
- PODXL (podocalyxin like)
- MYNN (myoneurin)
- TJP3 (tight junction protein 3)
- DUSP6 (dual specificity phosphatase 6)
- WDR20 (WD repeat domain 20)
- LIMCH1 (LIM and calponin homology domains 1)
- PKP2 (plakophilin 2)
- TRIB1 (tribbles pseudokinase 1)
- TNFRSF21 (TNF receptor superfamily member 21)
- CLN3 (CLN3 lysosomal/endosomal transmembrane protein, battenin)
- GPR108 (G protein-coupled receptor 108)
- SUCO (SUN domain containing ossification factor)
- EPHA4 (EPH receptor A4)
- TFCP2L1 (transcription factor CP2 like 1)
- COBL (cordon-bleu WH2 repeat protein)
- IMPA2 (inositol monophosphatase 2)
- GNE (glucosamine (UDP-N-acetyl)-2-epimerase/N-acetylmannosamine kinase)
- RGS3 (regulator of G protein signaling 3)
- MISP3 (MISP family member 3)
- ANKRD22 (ankyrin repeat domain 22)
- POLR1D (RNA polymerase I and III subunit D)

Down-regulated or lower (143):
PLD6, MARCHF6, EIF5A2, LARGE2, ARHGEF7, PTPRD, GEMIN2, SLC25A28, HECA, BLOC1S3, RASSF3, NR1D2, LRRK1, ABHD3, PAQR7, NHEJ1, CAMKMT, ZFP36, DAP, CPVL, SRGAP3, PBX3, KPTN, LINS1, FBF1,
IRF6, TRIM15, EDEM3, CRYBG1, SFI1, ZBTB43, METTL6, ISCA2, TRAPPC2, KDM5B, MAPKAP1, COPRS, ZFP37, SESN2, SLC9A1, PKHD1L1, PSAP, ALG12, SERPINE1, TTC17, FZR1, S100A14, ZSCAN29, ABCC3, CTSV,
CTHRC1, PLA2G6, PIP, NFKBIL1, STK17B, TATDN2, PEX6, ABCC5, EGR1, DPY30, ZNF518B, FOSL2, GSTZ1, UBE2L6, FBRSL1, CEP89, FRMD6, ARHGEF3, PLEK, MCRIP1, FKTN, AGPAT2, METTL25, ITGA7, TMEM65,
PXN, TMEM51, GALNT3, ZNF740, ELAC1, MEX3C, ZBED6, F3, LRATD2, COA5, CDKN1A, TRIM7, PTPN21, ZNF516, SLC19A2, XRCC5, DENND4A, RAP1GAP2, BBS2, MFGE8, SLC10A4, NEU1, CPTP, TMEM184A, CDC42SE2,
ZNF700, TSC22D4, DLG1, RFXANK, JARID2, RAET1G, ATP6V1F, KCTD2, PRDM10, MTA1, ZYX, ATP5IF1, TIMM10, ZNF581, HAPLN3, TMCC1, CACNB3, ZNF503, FBXL15, MIER3, SLC43A2, KDF1, MORC4, PPT1, CSTF2,
CLASP1, TGFB1I1, METTL9, MARCKS, CNST, NAAA, SLC31A1, TRIM38, TACSTD2, GMIP, WDR77, ZNF57, FAM219B, TRPM4, EML1, ANO8, GRHL2, TSPYL4
